Gene list: SGX-523
Species: Homo sapiens
Database: Enrichr library LINCS L1000 Chem Pert Consensus Sigs
Set type: genes differentially expressed after treatment with a drug or compound
Resource: https://maayanlab.cloud/sigcom-lincs/#/Download

Up-regulated or higher (243):
CCNF, MAGEA12, STK26, NFIB, SKP1, SLC39A8, RAPGEF5, SLIRP, ADI1, DEFB1, DCP2, CYCS, S100B, HNMT, LCP1, ERG, PJA2, SSBP2, GUCY1A1, CDC7, ATP5F1C, KIF14, CBFB, NGRN, PRIM1,
QPRT, DACT1, SERPINB9, HERC5, MRPS16, BAMBI, NDUFC1, IL15, CYP4B1, SLC1A1, KCNJ16, DNMT3B, MCAM, DAXX, EFCAB11, TDO2, CGGBP1, SOD1, TAF1D, PLSCR1, SPAG4, NUP93, DCUN1D4, CHSY1, RPS27L,
ECM2, ENY2, SRSF7, UQCRH, LSM3, PSMG1, MYH10, SPARC, ZNF706, SERPINA1, MELK, CD59, LPL, MCUR1, GOLGA8H, POLE2, LSM6, ZDHHC6, RPA3, ERGIC2, KLF2, ZBTB5, CALM3, TNIK, IFI44L,
SEPHS1, SERPINI1, MPHOSPH6, RBBP4, HIGD1A, IFIT1, TNFSF10, GLI2, SMCO4, ZBTB10, GINS2, GLIPR1, GPC3, BEX4, LAGE3, ADRB2, GAS1, RPS5, TSPAN8, TJP2, CDKN1B, RDX, FMO5, UCP2, DYNLL1,
ARHGDIB, MAGED2, XRCC4, LIPT1, PLP1, BCL6, PIP, OAS1, SNAP25, ALOX5, ARL3, CRELD2, FTO, EIF5, AK4, MAL, ZBTB38, LY86, OAS3, SAR1B, IFT52, PRR5L, CBR3, CX3CR1, SMC1A,
MARCKS, AZIN1, PAICS, DOK5, NDUFB6, OAS2, SCML1, NMI, RASIP1, NREP, DLK1, GNAS, COA1, LCP2, PARP2, IMPDH2, RPP30, POLR2F, EIF5A, GPX7, C7, PRDX1, IRAK3, FERMT2, RNF38,
IFI6, PDE4B, GINS1, CSRP2, IFT25, RAB21, NRAS, HPF1, CD58, GPC4, EVI2A, VCAN, FGFR4, GOLGA8A, EIF4E2, LMO2, CHEK1, CFH, CDCA4, COX7B, BTG3, FCGR2A, MRPL42, PGAM1, THBS1,
SELPLG, NDN, HEY1, CHST15, SNX11, GMNN, GGH, VWF, CMC2, NAB1, UQCRQ, MLF1, SCAND1, NOLC1, UBR7, POLR2K, MAGEA6, STK10, PXMP4, ICAM2, ANKRD6, PRDX3, NUDT9, EAF2, ARHGAP26,
IFI27, MRPS30, VDAC1, AQP1, NTRK2, CFAP20, ADD3, MAT2B, ATP5MC2, ZWILCH, IFI44, ACKR3, MCM10, NDUFA1, CCNE2, COX7C, NXT2, GTPBP8, AQP3, TNFAIP3, UGT2B28, NDUFB1, CHD7, CD200, POP5,
ELK3, PCOLCE2, SNRPG, MAGEA3, TNFSF13, GATM, PSMA7, TAF9B, SERHL2, NUDT21, CFI, TARBP1, CXADR, AKAP12, SYT11, ISG15, ITGAV, FAM162A

Down-regulated or lower (245):
ABCC1 ABCC3 ACADVL ACSL1 ACTA1 AGR2 AHSP AK1 AKAP9 ALAS2 ALDH1A1 AMIGO2 ANKRD10 APBA2 ARG2 ARNT2 ASNS ATP2A3 ATP6V0E2 ATP9A AXL AZU1 BCAS4 BSG CA12
CA2 CAMK1 CAMK2B CAMK2N1 CAMP CCDC86 CD2 CD320 CD46 CD55 CDC20 CDC34 CDK19 CDKN1A CDKN2A CEBPB CES2 CHAC1 CHERP CHI3L1 CIZ1 CKM CLCA4 CLEC10A CLEC2B
CORO1A COTL1 CRISP3 CRLF1 CRYAB CST3 CTSB CTSL CTSZ DENND1B DES DGCR2 DLD DMBT1 DNAJA3 DSP EEF1A2 EIF1AY ELANE EML3 EMP1 EPHX1 ERP29 ESYT1 EXT1
FADS2 FADS3 FBLN1 FBN2 FBXW2 FIG4 FIS1 FLNA FOXF2 GCNT3 GDF15 GNB5 GNG11 GSE1 GSTT1 HBD HBP1 HIRA HMOX1 HOXB6 HSPB8 IGFBP4 IGFBP5 IGFBP6 IL1R2
IL32 IMPA2 IRF8 IRS1 IRS2 KCNG1 KDM5D KRT15 KRT19 KRT6A L1CAM LAMA3 LARP6 LDOC1 LRP10 LTBP1 LY6D LY6E LYZ MALL MAPK13 MAPK9 MBOAT7 MEST MGAT4B
MGLL MGRN1 MICAL1 MLPH MMP1 MMP14 MMP3 MMP7 MMP9 MOCOS MRPS2 MTA1 MTCL1 MUC1 MUC5B MYBPC2 MYH2 MYL2 MYO6 NDRG1 NFATC3 NNMT NOTCH1 NRCAM NRP1
NT5E NUCB1 NUPR1 NXN ORC1 P3H2 PAFAH1B1 PAM PDIA4 PERP PGGHG PHACTR2 PKN1 PLA2G2A PLCB3 PLXNA2 PMM2 PPL PRDX2 PRKAR2B PRKCSH PRSS8 PRUNE2 PTPA PTPRE
PYCARD PYGL QPCT RAD23B RALGDS RAMP1 RBM34 RETREG1 RNPEP RPS4Y1 S100A2 S100A4 S100A8 SEC16A SERPINE2 SH3BGRL3 SH3BP4 SHMT2 SLC16A6 SLC25A1 SLC38A1 SLC4A1 SLC6A8 SLC7A5 SNCA
SORBS2 SRD5A1 ST18 STC2 STEAP3 STK39 TACC1 TAX1BP3 TBX3 TCAP TENT4A TFAP2A TFF1 TFF3 TFPI2 TGFB1 TGFBI TGFBR2 TGM2 TGOLN2 TLK2 TMEM158 TNFRSF11B TNFRSF21 TNNC1
TNNC2 TNNI2 TNNT1 TPD52L1 TPSAB1 TPSB2 TRIB2 TRIB3 TRPA1 TSPAN4 TTN VEGFA WASHC5 WNT4 ZDHHC11 ZNF468 ZNF586 ZNF83 ZNF91 ZZEF1
